Organism: Homo sapiens
Source: Enrichr library Sciplex Drug Perturbation Signatures 2025
Set type: genes differentially expressed after treatment with a drug or compound
Resource: https://jaspar.elixir.no/

Up-regulated or higher (498):
ABCC4, ABHD18, ABL1, ACACA, ACADVL, ACBD3, ACER3, ACSL4, ACTR3C, ADAMTS14, ADAR, ADARB1, ADGRB3, ADH5, AFF1, AFG2A, AFMID, AFTPH, AGAP1, AGAP3, AGFG1, AHCTF1, AHCY, AHCYL2, AIG1,
AKAP11, AKAP8L, ANAPC5, ANK1, ANKIB1, ANKRD27, APLP2, ARHGAP1, ARHGAP11B, ARHGAP17, ARHGAP18, ARHGAP35, ARHGEF3, ARID1B, ARID3A, ASF1B, ASH1L, ASXL1, ATIC, ATL2, ATP11B, ATP13A3, ATP1B3, ATP5F1D, ATP7B,
BCLAF1, BCR, BIRC6, BMP2K, BRIP1, CAB39, CADPS2, CAMKMT, CARS1, CASS4, CCAR1, CCM2, CCND3, CCNT2, CD2AP, CD47, CD58, CDC45, CDK19, CDKAL1, CEBPZ, CELF1, CENPF, CEP78, CEP95,
CERT1, CHCHD3, CHD9, CHID1, CHST11, CLSPN, CLTC, CLTCL1, CMIP, CMSS1, CNNM2, CNOT1, CNOT4, CNTN5, COL23A1, COPG2, CPEB3, CPSF1, CSNK1A1, CSTF3, CTCFL, CTDSPL, CTTN, CUL5, CUX1,
CYFIP1, CYP2R1, CYRIB, CYTH3, DARS2, DCAF16, DDX55, DENR, DHRS3, DIDO1, DLGAP1, DMD, DMWD, DMXL1, DNAJB6, DNAJC5, DNAJC6, DNM2, DOK7, DYNC1H1, DYRK1A, EEF2, EHBP1, EIF2AK2, ELAVL1,
ELL2, ELP4, EMC3, EPB41L2, EPS15, ERICH1, ESRRB, ETFA, EXOC6, EXPH5, F2RL3, F8, FAF1, FAM133B, FAM13A, FAM13B, FAM222B, FAM78A, FANCA, FARS2, FASN, FBXO11, FER, FGD6, FKBP5,
FKBP8, FNBP1, FNBP4, FNDC3B, FOXJ3, FRRS1, FRS2, FUCA2, GAB2, GAB3, GABRG3, GALNT10, GALNT12, GDNF, GFPT1, GLE1, GLUL, GMCL1, GMDS, GNAQ, GNE, GNPDA1, GOLPH3L, GON4L, GRB10,
GRB2, GSE1, GSR, GTF2E2, GTF2IRD1, GTF3C2, GTF3C3, H1-2, HBG1, HERC1, HINT1, HIP1, HMGA1, HNRNPD, HNRNPK, HOMER1, HSPG2, ICE2, IGBP1, IGF2BP2, IGF2BP3, IMMP1L, IMMP2L, INVS, IP6K1,
IQCB1, IRF2BP2, ISG20L2, KANSL3, KDM4C, KIAA0586, KIAA1586, KIDINS220, KIF13A, KIF18A, KIF1B, KLF16, KLHDC10, KLHL20, KLHL42, LARS1, LATS1, LCLAT1, LDHD, LDLRAD3, LIMD1, LIN52, LRBA, LRP5, LSM7,
LSR, LTBP4, LTN1, LUZP1, LYL1, LYPLA1, MACF1, MAD1L1, MADD, MAGOHB, MAN2A1, MAP1B, MAP3K2, MAP3K20, MAP4K3, MAPKAPK2, MARCHF1, MATR3, MBOAT2, MDN1, MECP2, MEGF9, MEIS2, METTL2B, MIGA2,
MLLT1, MPHOSPH9, MRPL20, MSH2, MSH3, MTHFD1, MTHFD1L, MTHFR, MTMR1, MTPN, MYLIP, MYO18A, MYO3B, MYO9B, NASP, NBAS, NCAPG, NCOR1, NDUFAF6, NEK7, NFATC2, NFE2L2, NFIA, NIBAN1, NLK,
NLRP1, NNT, NPRL3, NR2F6, NR6A1, NRF1, NSD2, NUP153, NUP214, NUP35, NUP62, NUP88, OLA1, OSBPL3, OSBPL5, OSBPL9, PAFAH1B2, PANK2, PARD3, PARD3B, PCCA, PCDH9, PCM1, PDE4A, PDE8A,
PDS5A, PDXDC1, PDXK, PHB2, PHF21A, PHGDH, PHYKPL, PIGU, PIP4K2A, PITX1, PKN1, PKN3, PLAGL1, PLCD1, PLD3, PLEC, PNPLA2, POGLUT3, POLR2L, PPM1F, PPP1R9B, PPP2R5C, PPP4R3A, PPP6R2, PRKAA1,
PRKAR1B, PRKD3, PRKDC, PRKRA, PRR16, PSMA1, PTGES2, PTPN1, PTPRJ, QKI, R3HCC1L, R3HDM1, RAB10, RAB1A, RAB3GAP2, RAB40C, RABGAP1L, RAD51B, RANBP9, RARS1, RBBP6, RBL1, RBM39, RBM41, RC3H1,
RC3H2, RCOR1, RDX, RELN, RFC4, RFWD3, RHAG, RIPOR3, RLF, RNASE3, RNF115, RNF149, RNF19A, RNF38, RPL23, RPL32, RPL35A, RPL37, RPLP1, RPS20, RPS6KA3, RPTOR, RSL1D1, SACK1A, SCAI,
SCARB1, SCLT1, SCMH1, SCN9A, SDCCAG8, SEC24D, SELENOI, SENP6, SERGEF, SETD2, SFMBT2, SFSWAP, SFXN4, SGMS1, SGPP1, SKA2, SLAIN2, SLC12A6, SLC12A9, SLC19A1, SLC23A1, SLC25A1, SLC25A21, SLC30A10, SLC38A6,
SMAP2, SMCHD1, SMIM8, SNRNP40, SNTB2, SNX13, SNX25, SNX4, SNX8, SNX9, SOD2, SON, SOS2, SOX6, SPATS2, SPG7, SQSTM1, SS18, SSH2, SSR2, ST8SIA6, STAM, STAT3, STAT5B, STAU1,
STN1, STON2, STRN3, STX7, SUCLG1, SUCO, SUPT3H, SWI5, TACC1, TAF3, TAMM41, TAOK3, TAPT1, TCERG1, TDRD7, TES, TFPI, TFR2, TFRC, THOC2, THRB, TLCD4, TLK1, TMEM131L, TNIK,
TNRC6A, TNRC6C, TONSL, TOP2A, TPD52L1, TPRN, TRAF3, TRIM37, TRPS1, TTBK2, TTC27, TUBB, UBAC1, UBAP2, UBE2E1, UBE2H, UBE2R2, UBR3, UBR4, UBR5, UGCG, UGGT1, UNC13D, URI1, USP20,
USP34, USP37, USP54, VKORC1L1, VPS13D, VWA8, WDHD1, WDR43, WDTC1, WNK1, WRNIP1, WWP1, XPO4, XPR1, YIF1B, YWHAQ, ZBTB35, ZMYM4, ZNF195, ZNF429, ZNF609, ZNF652, ZRANB3

Down-regulated or lower (500):
ABCA3, ABL2, ACAP2, ACBD6, ACSL3, ACTN1, ADAMTS3, ADGRV1, ADIPOR2, ADNP2, ADSS2, AFDN, AGPS, AKAP9, AKIRIN2, ALDH1A2, AMBRA1, ANGPT1, ANKRD11, ANKRD12, ANTXR2, ANXA1, ARFGEF2, ARHGAP6, ARIH2,
ARL15, ARPC5, ASAP1, ASPH, ASPM, ATG7, ATP2A2, ATP2B1, ATXN10, AVL9, BACH2, BCAP29, BCAT1, BCL2L1, BCL2L13, BICD1, BLVRB, BOD1L1, BRD4, BRI3BP, BRWD1, BTBD7, CADM2, CALR, CAMTA1,
CAP1, CAPZA1, CASP3, CASP8AP2, CCDC14, CCDC91, CCNI, CCNY, CCT3, CD44, CDC25C, CDC42, CDC42SE1, CDCP1, CDK17, CDK6, CENPE, CENPP, CEP152, CEP170, CEP192, CERS6, CLCN7, CLIP1, CLIP2,
CLN8, CLOCK, CNKSR3, CNTRL, COPE, COXFA4, CPPED1, CRK, CRKL, CSMD1, CSPP1, CTSC, CYB561A3, DARS1, DCHS2, DCTN4, DDX56, DDX6, DFFA, DHX57, DIAPH1, DIAPH3, DIP2A, DIP2B, DLG1,
DNAJC2, DNMT3B, DOCK11, DPY19L3, DTNBP1, DYNC2I1, ECE1, ECPAS, EDARADD, EEF1D, EIF2S2, EIF3B, EIF4E, EIF4G1, EIF4G3, EIF5B, ELF2, ELOVL5, ENOX2, EP400, EPRS1, ERCC3, ESF1, ESYT2, ETNK1,
EZH2, FAF2, FAM117A, FAM135A, FAM234A, FAM3C, FANCD2, FARSA, FAU, FBXL20, FBXO42, FDXR, FHIT, FKBP15, FLNA, FLNB, FOXP1, FTL, FYCO1, GABPB1, GABPB2, GALNT2, GART, GATA2, GATA3,
GATAD2A, GATAD2B, GBE1, GDA, GFOD2, GGNBP2, GNB1, GNGT1, GOLGB1, GOLPH3, GPBP1L1, GPSM2, GSPT1, H3-3B, HBE1, HBZ, HDAC5, HDGF, HERC2, HMMR, HNRNPA2B1, HNRNPA3, HNRNPF, HNRNPH1, HNRNPLL,
HNRNPM, HNRNPR, HNRNPU, HOMER2, HOXB3, HSP90AB1, HSP90B1, HSPA4L, HSPA5, HSPB1, IBTK, IFNAR1, IFT140, IGF1R, IGF2BP1, IGF2R, IL17RA, IMMT, ING3, INTS6, IPO7, IQGAP3, ITGA2B, ITPRIP, JAK1,
JARID2, JMJD1C, KATNA1, KDM5A, KDM5B, KHDC1, KHDC4, KHDRBS1, KIF14, KIF2A, KNL1, KRT18, KRT8, KTN1, LBR, LDHA, LMLN, LNX1, LONP2, LRP8, LRRC41, LUC7L, LYRM2, MAML2, MAN1A1,
MAN1A2, MAP2K5, MAP3K5, MAPK8, MARCHF3, MARCHF7, MARF1, MAU2, MBD5, MBNL2, MED13L, MEIOB, MELK, MGST3, MIB1, MINDY3, MRPS18B, MRTO4, MSN, MTCH1, MTDH, MTF2, MTMR14, MYL6, NAP1L1,
NBEAL1, NCAM2, NCOA4, NDUFA10, NDUFS1, NDUFS4, NIPBL, NOL9, NOLC1, NPM1, NR2F2, NSD3, NSMCE2, NT5DC3, NUCKS1, NUP160, NUP98, OGDH, OTUD7B, P4HB, PABPC1, PALS1, PAN3, PANK3, PARK7,
PARP1, PARP4, PCMT1, PCSK7, PDIK1L, PDS5B, PDZD8, PHACTR1, PI4KB, PICALM, PISD, PKN2, PKP4, PLA2G12A, PLCB1, PLCL1, PLIN4, PMEPA1, POLR3H, POT1, POTEF, POU2F1, PPARD, PPHLN1, PPIG,
PPIH, PPM1G, PPP1R12A, PPP2R2D, PRKAR2B, PRKCA, PRKCB, PRKCSH, PRMT2, PROC, PROS1, PRPF40A, PRRC2C, PTP4A2, PTPN12, PTPN7, PUS7, QRICH1, RAB11FIP1, RAB21, RAB28, RALY, RAP1GDS1, RAPGEF2, RBM15,
RBM33, RBM6, RBMX, RCSD1, RHEB, RICTOR, RILPL1, RORA, RPL12, RPL15, RPL18, RPL19, RPL27A, RPL28, RPL7L1, RPL9, RPLP0, RPS12, RPS16, RPS19, RPS2, RPS29, RPS5, RPS8, RTF1,
RTN4, RUNX1, RUVBL2, SAMD4A, SAMSN1, SASH1, SBNO1, SCAF8, SCAND3, SEC16A, SEC24B, SEC31A, SEC61A1, SEMA4B, SENP5, SENP7, SERINC5, SET, SETX, SFPQ, SFTPA2, SH3BP5, SHPRH, SIK3, SIRT1,
SLC16A1, SLC25A46, SLC27A4, SLC2A13, SLC2A3, SLC31A1, SLC35A3, SLC35F5, SLC38A1, SLC3A2, SLC6A4, SLC6A8, SLC7A11, SLC9A1, SLCO2B1, SLF2, SLMAP, SMARCC1, SMG7, SMIM44, SNAP23, SND1, SOD1, SPATS2L, SPRED1,
SPTBN1, SRPK2, SRRM1, SRSF10, SRSF4, ST3GAL2, ST3GAL3, ST6GAL1, STIL, STK24, STK26, STK38, STK40, STX8, STXBP5, TAOK1, TAPBP, TASOR2, TBC1D22B, TBL1XR1, TCF25, TEX2, TFCP2, TFF1, TGOLN2,
THADA, THEM4, TJP1, TLN1, TM9SF3, TMEM135, TMEM87A, TNFAIP8, TNRC18, TOX4, TPM3, TPX2, TRIM24, TRIM28, TRIP12, TRPC4AP, TRPM7, TTC17, TTC3, TTF2, TUBA1B, TULP4, TXNDC11, TXNIP, UBA6,
UBAC2, UBAP2L, UBE2D2, UBE2D3, UBE2G2, UBE2J2, UBE2K, UBE2L3, UBE2Z, UBL4A, UBTF, URB1, USP14, USP15, USP32, USP48, USP6NL, USP9X, VARS1, VAV1, VCF1, VIM, VOPP1, VPS13B, VPS13C,
VRK1, WAC, WASF2, WASL, WSB1, XPO7, XRCC4, XRCC5, YARS1, YDJC, YTHDF3, YWHAE, YY1, ZBTB7A, ZC3H7A, ZC3HC1, ZFAND6, ZFC3H1, ZMYM2, ZNF148, ZNF175, ZNF215, ZNF496, ZNF562, ZNF638

Gene list: K562 ANACARDIC ACID 100NM 24H
